Organism: Mus musculus
Source: Enrichr library Disease Perturbations from GEO
Set type: genes differentially expressed in disease samples or models against controls
Resource: http://www.ncbi.nlm.nih.gov/geo/

Up-regulated or higher (491):
Mllt11, Scpep1, Gm12191, GM19420, Prpf19, Vim, Cd200, Rps13, Atp5pd, Actg1, Ttc3, Ube2e1, Atp2a2, Rps27rt, Msantd4, Pim3, Gm5805, Arl3, Chmp4b, Rpl21, Psat1, Rpsa, Rpl38, Chga, Mbp,
Tma7, Mfsd6, Dync1i1, Kifap3, Morf4l1, Tmem131, Cldn11, Eif3i, Ptprd, Selenot, Ran, Taf9-ps, Prdx5, Atp6ap2, Rnf7, Sppl2b, Atp6v0c, Cct2, Krtcap2, Tspan7, Pabpn1, Gm14419, Dhcr7, Tm9sf2, Wasl,
Hexb, Rpl31-ps12, Ppp1cc, Nme2, Hspd1, Rpl14, Cdk16, Atp5me, Eps15, Tceal9, Rps21, Laptm4b, Elovl1, AY036118, Vdac3, Riok2, Gm6788, Tjp1, Cpe, Cct6a, Adcy2, Rtca, Rab5a, Psma3, Idi1,
Nars1, Rpl3, Hint1, Zfp706, Atp6v1d, Emc10, Hars1, Tpt1, Ubac1, Gkap1, LOC100503721, Mdh2, Calm1, Gdi1, Tmed2, Dnajb2, Cox7a2, Atf4, Sem1, Wasf1, Tspan13, Pink1, Tubb2a, Pdcd5, Ngdn,
Atp6v1c1, Clta, Cnn3, Larp4b, Pcnp, Snhg11, Ppia, Qdpr, Basp1, Snrnp40, Xist, Zmynd8, Slc25a4, Rpn1, Sdha, Rer1, Psma5, Nefh, 2410004B18Rik, Pom121, Tsc22d1, Ankrd10, Zcchc7, Dhx30, Odc1,
Srp54a, Smim48, Cops3, Sod2, Fa2h, Rpl36, Sacm1l, Psma2, Cryab, Fnta, Sbk1, Selenop, Rps29, Hadh, Ndrg2, Psmc4, Gpx1, Tomm20, Lamtor3, Fdft1, Copg2os2, Psmb6, Atp5f1a, Qrsl1, Lamp1,
Ndufc2, Oaz1, Tbc1d24, H2bc4, Gars1, Prnp, Rcan2, Ndrg4, Impa1, Sucla2, Wdr6, Erdr1x, Mpp3, Mrpl30, Ndufb5, Capza2, GM19558, G3bp2, Chd6, Itm2b, Mettl9, Eif3e, Klhdc2, Rtn1, Ubb-ps,
Osbpl1a, Derl1, Mobp, Eef1b2, Apod, Vti1b, Ctss, Cops9, Dnajb9, Degs1, Mff, Cox6c, Psmd6, Eif3f, Clvs1, Armcx2, Ubl3, Atp6v1g1, Pisd, Scg3, Lnx1, Gm11702, Sparc, Ndufv2, Rpa1,
Trp53bp1, Rps6-ps4, Atp5pb, Ddx17, Rpl28, Stmn1, Ammecr1l, Tfg, Snap25, Dctn6, Cct4, Cntd1, Rps8, Cd151, Cstb, Bex3, Rpl36al, Sec11c, Phyhipl, Uqcrc2, 1110059G10Rik, Ugt8a, Fkbp3, Mrpl39, Atp5mc3,
Supt5, Abhd16a, Slc38a2, Gns, Snx3, Hsp90aa1, Rps15a, Dusp26, Sdhb, Rpl24, Ndrg1, Fdx1, Akr1a1, Glg1, Akr1b1, Tmed10, Eif4g2, Snrpe, Hsph1, C1qbp, Eef1a1, Rragc, Txn1, Prx, Chac1,
Cct5, Pttg1, Rnf157, Ddx5, Eif4h, Csnk1d, Nptn, Dvl1, Sash1, Srp19, Tmx2, Srp14, Rpl13, Enoph1, Hmgn1, Morf4l2, 2310061I04Rik, Ptma, Psmc2, S100a16, Ndufa3, Calcb, Hnrnpk, Ctnna1, Trap1,
Ndufab1, Tmem184c, Rpl15, Mdh1, Chchd6, Luc7l3, Cfdp1, Eif3g, Zfp622, Rpl23, Cox5b, Cbx3, Rpl17-ps9, Rps27a, Rtraf, Elovl5, Pfdn1, Nkiras1, Fth1, Plp1, Rnaset2a, Rpl35a, Rps9, Cnp, Mrpl47,
Dnajc8, Itm2c, Ubxn1, Rbbp7, Atp5pf, Fscn1, Mt1, Rps20, Tkt, Mrfap1, Hacd3, Paip2, Dner, Prmt2, Tubb2b, RAB1, Adh5, Dhx15, Nckap1, Mt2, Fbxw11, Hprt1, Calca, Nrp1, Rab6b,
Pfn2, Mycbp2, Septin7, Atp1b1, Cox7a2l, Mpz, Ndufb9, Api5, Ddx39a, Ndfip1, Dennd5a, Hnrnpa3, Morf4l1-ps1, H2az1, Wsb1, Capza1, Spp1, Slc25a36, Timm23, Pdhb, Gm16409, Vps4b, Ampd2, Hmgcs1, Oxct1,
Mcl1, Arih2, Arid2, Shisa5, Gm10268, Rhob, Cep19, Scd2, Psmd14, Eif3a, Cox5a, Eif1, Rpl26, Pacsin2, Rnf115, Gm4076, Nap1l5, Pmp22, Sptbn1, Fh1, R3hdm1, Marchf6, Gm19579, Cox17, Ndufa2,
Acsl6, Serpine2, Ogn, Pigq, Malat1, Gm8203, Pisd-ps3, Wnk1, Ppp2ca, Atp5f1c, Slc25a3, Chordc1, Ldhb, Peg3, Myl12b, Rtn4, Cystm1, Ktn1, Rps3, Ndufc1, Gaa, Eef1g, Asns, Akirin1, Esd,
Rtn3, Grsf1, Rpl7a, Calm2, Atp5mk, Cdc42, Tspyl4, Gm13430, Tbca, Rpl19, Golga7, Emc4, Dbi, Cox4i1, Mal, Ndufs6, Zdhhc14, Tspan3, Cdipt, Gm8225, Sdf2, Npc2, Xpo7, Rps11, Il33,
Ca2, App, Gltp, Chgb, Dync1i2, Arpc2, Sumo1, Fam13b, Tac1, Serinc3, Pigo, Zranb2, Slc12a5, Cs, Bltp3a, Rpl6, Cct3, Dtx1, Vsnl1, Rnf14, Uba2, Gm9790, Cttn, Rps23, Col1a2,
Sec62, Dnajb1, Rab6a, Gm10335, Ppp1cb, Cycs, Rps7, Gsn, Micos10, Fez1, Kif22, Mbnl1, Gm13363, Trim3, Cyfip1, Chchd2, Cggbp1, Slc25a5, Aldoc, Mrpl44, Rheb, Bcap31, BC094435, Ywhaq, Ndn,
Tdg, C78339, Phgdh, Psmb4, Nfkbia, Gja1, Rps14, Matr3, Chmp5, Pls3, Zc3h11a, Rpl34, Tuba1a, Ndufa1, Hax1, Ywhag

Down-regulated or lower (109):
- Adgrl1 (adhesion G protein-coupled receptor L1)
- Aplp1 (amyloid beta precursor like protein 1)
- Arfgap2 (ARF GTPase activating protein 2)
- Atp5f1d (ATP synthase F1 subunit delta)
- Atp5mf (ATP synthase membrane subunit f)
- Atxn10 (ataxin 10)
- Bscl2 (BSCL2 lipid droplet biogenesis associated, seipin)
- C2cd2l (C2 calcium-dependent domain containing 2-like)
- Ca3 (carbonic anhydrase 3)
- Cfl1 (cofilin 1, non-muscle)
- Chodl (chondrolectin)
- Clns1a (chloride channel, nucleotide-sensitive, 1A)
- Clptm1 (cleft lip and palate associated transmembrane protein 1)
- Clu (clusterin)
- Cndp2 (CNDP dipeptidase 2)
- Cox6a1 (cytochrome c oxidase subunit 6A1)
- Cox6b1 (cytochrome c oxidase, subunit 6B1)
- Cplx1 (complexin 1)
- Csdc2 (cold shock domain containing C2, RNA binding)
- Dynlrb1 (dynein light chain roadblock-type 1)
- Edf1 (endothelial differentiation-related factor 1)
- Eif2b2 (eukaryotic translation initiation factor 2B, subunit 2 beta)
- Elob (elongin B)
- Elp2 (elongator acetyltransferase complex subunit 2)
- Fbxo22 (F-box protein 22)
- Gdi2 (GDP dissociation inhibitor 2)
- GM19831
- GM3601
- Gm6756 (predicted gene 6756)
- Gpi1 (glucose-6-phosphate isomerase 1)
- Grina (glutamate receptor, ionotropic, N-methyl D-aspartate-associated protein 1 (glutamate binding))
- Gsk3a (glycogen synthase kinase 3 alpha)
- Hsd3b3 (hydroxy-delta-5-steroid dehydrogenase, 3 beta- and steroid delta-isomerase 3)
- Hspa8 (heat shock protein family A (Hsp70) member 8)
- Idh3g (isocitrate dehydrogenase 3 (NAD+), gamma)
- Ints5 (integrator complex subunit 5)
- Ipo4 (importin 4)
- Klc2 (kinesin light chain 2)
- Klhdc3 (kelch domain containing 3)
- Lamtor1 (late endosomal/lysosomal adaptor, MAPK and MTOR activator 1)
- Lamtor5 (late endosomal/lysosomal adaptor, MAPK and MTOR activator 5)
- Lgals1 (lectin, galactose binding, soluble 1)
- Limk1 (LIM domain kinase 1)
- LOC100045848
- Lypla2 (lysophospholipase 2)
- Lysmd2 (LysM, putative peptidoglycan-binding, domain containing 2)
- Mapk10 (mitogen-activated protein kinase 10)
- Mapre2 (microtubule-associated protein, RP/EB family, member 2)
- Mrpl11 (mitochondrial ribosomal protein L11)
- Mrpl41 (mitochondrial ribosomal protein L41)
- Mag (myelin-associated glycoprotein)
- Myh1 (myosin, heavy polypeptide 1, skeletal muscle, adult)
- Myh7 (myosin, heavy polypeptide 7, cardiac muscle, beta)
- Ndufa13 (NADH:ubiquinone oxidoreductase subunit A13)
- Ndufb6 (NADH:ubiquinone oxidoreductase subunit B6)
- Ndufb7 (NADH:ubiquinone oxidoreductase subunit B7)
- Ndufb8 (NADH:ubiquinone oxidoreductase subunit B8)
- Ndufs7 (NADH:ubiquinone oxidoreductase core subunit S7)
- Ndufs8 (NADH:ubiquinone oxidoreductase core subunit S8)
- Ndufv1 (NADH:ubiquinone oxidoreductase core subunit V1)
- Ndufv3 (NADH:ubiquinone oxidoreductase core subunit V3)
- Nefl (neurofilament, light polypeptide)
- Nop10 (NOP10 ribonucleoprotein)
- Nsmf (NMDA receptor synaptonuclear signaling and neuronal migration factor)
- Pcp4 (Purkinje cell protein 4)
- Pebp1 (phosphatidylethanolamine binding protein 1)
- Pet100 (PET100 homolog)
- Pitpnm1 (phosphatidylinositol transfer protein, membrane-associated 1)
- Pltp (phospholipid transfer protein)
- Plxdc1 (plexin domain containing 1)
- Ppp2r1a (protein phosphatase 2, regulatory subunit A, alpha)
- Preb (prolactin regulatory element binding)
- Prkar1b (protein kinase, cAMP dependent regulatory, type I beta)
- Psmb3 (proteasome (prosome, macropain) subunit, beta type 3)
- Ptgds (prostaglandin D2 synthase (brain))
- Ptpa (protein phosphatase 2 protein activator)
- Rab4b (RAB4B, member RAS oncogene family)
- Rbx1 (ring-box 1)
- Rell2 (RELT-like 2)
- Rnaseh2c (ribonuclease H2, subunit C)
- Rpl13a (ribosomal protein L13A)
- Rps28 (ribosomal protein S28)
- Rusc1 (RUN and SH3 domain containing 1)
- S100a10 (S100 calcium binding protein A10 (calpactin))
- Samm50 (SAMM50 sorting and assembly machinery component)
- Selenow (selenoprotein W)
- Sez6l2 (seizure related 6 homolog like 2)
- Sf3b4 (splicing factor 3b, subunit 4)
- Skp1 (S-phase kinase-associated protein 1)
- Snapc2 (small nuclear RNA activating complex, polypeptide 2)
- Snrpn (small nuclear ribonucleoprotein N)
- Snx17 (sorting nexin 17)
- Acat2 (acetyl-Coenzyme A acetyltransferase 2)
- Stmn3 (stathmin-like 3)
- Tcl1b3 (T cell leukemia/lymphoma 1B, 3)
- Tmsb10 (thymosin beta 10)
- Tomm6 (translocase of outer mitochondrial membrane 6)
- Treml1 (triggering receptor expressed on myeloid cells-like 1)
- Tsks (testis-specific serine kinase substrate)
- Tuba1b (tubulin, alpha 1B)
- Tuba4a (tubulin, alpha 4A)
- Tubb4b (tubulin, beta 4B class IVB)
- Ubc (ubiquitin C)
- Uba52 (ubiquitin A-52 residue ribosomal protein fusion product 1)
- Uqcr11 (ubiquinol-cytochrome c reductase, complex III subunit XI)
- Uqcrb (ubiquinol-cytochrome c reductase binding protein)
- Vapa (vesicle-associated membrane protein, associated protein A)
- Vipas39 (VPS33B interacting protein, apical-basolateral polarity regulator, spe-39 homolog)
- Yif1a (Yip1 interacting factor homolog A (S. cerevisiae))

Set: amyotrophic lateral sclerosis DOID-332 mouse GSE10953 sample 679
Study: GSE10953
